Mouse liver 6 months vs 26 months GSE20425 aging:368
Mus musculus, Enrichr library Aging Perturbations from GEO

Study: GSE20425
Set type: genes differentially expressed between older and younger samples
Resource: http://www.ncbi.nlm.nih.gov/geo/

Up-regulated or higher (405):
1600012H06Rik, A530040E14Rik, Abcc9, Abracl, Acly, Acsl4, Adam10, Adam9, Adamdec1, Adck1, Adi1, Agl, Ahr, Alcam, Aldh1a7, Angptl2, Apbb1ip, Apcs, Apoa4, Aqp8, Arfgap3, Arhgap1, Arl6ip5, Atad1, Atp11a,
Avpr1a, AW112010, B2m, BC094435, Bcl10, Bet1l, Bzw2, C1d, C1qa, C1qb, C1qc, C79246, C79468, Ccdc90b, Ccl2, Ccl5, Ccnb1ip1, Ccng1, Ccr2, Cd14, Cd47, Cd53, Cd5l, Cd72, Cd74,
Cdc42se1, Cdh2, Cebpd, Ces1g, Cfh, Cfi, Chmp2b, Chpt1, Cidea, Clca1, Clec4f, Cnn2, Cog6, Col14a1, Col15a1, Cops2, Csrp1, Cstf2t, Cstf3, Ctcf, Ctla2b, Ctnnd1, Ctsc, Ctss, Cxcl1,
Cxcr4, Cyb5b, Cyp26a1, Cyp2b9, Cyp2c39, Cyp4b1-ps2, Cyp51, Cytip, Ddit4, Ddx52, Dennd2b, Dhcr7, Dhrs7, Dnajb2, Dnajb9, Dram2, Eif1a, Eif2ak3, Eif3a, Elovl5, Eps15, Eps8, Ermp1, Evi5, F2r,
Fam13b, Fam91a1, Fasn, Fbxo38, Fdft1, Fdps, Fech, Fgfr1, Fndc3a, Fpr2, Fuca1, Fyn, Gadd45g, Gas2, Gatm, Gbe1, Gbp2, Gbp2b, Gbp3, Gbp7, Gclc, Gem, Gja1, Glce, Gm10845,
Gm11847, Gm4354, Gm7334, Gna13, Gna14, Gnai1, Golim4, Gpx3, Gsta2, H2-Aa, H2-D1, H2-Ea, H2-Eb1, H2-K1, H2-L, H2-Q2, H2-Q7, H2-Q8, H2-T11-ps, H2-T22, Hao2, Hbb-b2, Hmgcs1, Hnrnph2, Hnrnpr,
Hpx, Hsd17b7, Hspa1b, Hsph1, Htatip2, Icam1, Ice1, Id2, Idi1, Ier3, Ifi211, Ifi27, Ifi47, Ifih1, Ifit1, Ifitm3, Ighg, Ighg1, Ighg2b, Ighm, IghmAC38.205.12, Ighv1-54, Ighv1-74, Ighv10-3, Igk,
Igk-V1, Igk-V28, Igkc, Igkv1-117, Igkv12-46, Igkv4-55, Igkv4-58, Igkv4-59, Igkv4-68, Igkv4-70, Igkv4-71, Igkv4-72, Igkv4-74, Igkv4-91, Igkv6-15, Igkv6-23, Igkv8-30, Igtp, Iigp1, Il13ra1, Il1b, Il1rn, Il5, Ireb2, Irf9,
Irgm1, Irgm2, Itih3, Itih4, Jchain, Kctd12, Klhl9, Kmt2e, Laptm5, Lbr, Lcn2, Leprot, Lgals1, Lgals3, Lgalsl, Lilrb4a, Lilrb4b, Lims1, Lmo7, LOC100045292, LOC100046359, LOC100503923, LOC100504882, LOC100505009, LOC433053,
LOC544903, LOC634594, LOC674800, Lrg1, Lsm14a, Lum, Ly6a, Ly6e, Lyz2, Marcks, Mat2a, Mdfic, Med23, Meg3, Mff, Mob1a, Mpeg1, Ms4a4d, Ms4a6c, Msmo1, Msn, Nmi, Nat1, Nedd1, Nedd4l,
Net1, Nfkb1, Nfkbiz, Nfyb, Noct, Nopchap1, Nrp1, Nsdhl, Numb, Or2h2c, Orm1, Orm2, Orm3, Osmr, Pag1, Papss2, Parg, Parp2, Pdk1, Pex7, Pgm1, Piga, Pisd, Pla2g7, Plac8,
Plac9, Plet1, Pls3, Plscr1, Plscr2, Pltp, Pnn, Pnrc2, Pola1, Pparg, Pkd2, Prl2c4, Prnp, Pros1, Prss23, Psmb8, Psmb9, Ptpn2, Ptprg, Qki, Rab18, Rab26os, Raet1a, Rars2, Rbm25,
Rbm3, Rbp1, Rdh11, Rell1, Rgs2, Rhob, Rhoq, Rnf138, Rras, Rsad2, S100a11, S100a8, S100a9, Saa2, Sc5d, Cd36, Scd1, Scpep1, Sdcbp, Septin10, Septin2, Serpina12, Serpinh1, Sesn1, Sgip1,
Spp1, Shroom3, Sigmar1, Slc10a2, Slc16a1, Slc16a7, Slc30a5, Slu7, Smad1, Smc6, Smim7, Smndc1, Snx6, Socs2, Socs3, Sowahc, Sp3, Spata13, Spcs2, Spg21, Sqle, St8sia4, Stag1, Stag2, Stat1,
Strn3, Stx4a, Taf9-ps, Tars1, Tbc1d24, Tbk1, Tcf12, Me1, Tcf21, Tent5c, Tgfbi, Tgtp1, Thumpd3, Tirap, Tm7sf3, Tmco1, Tmem123, Tmem176a, Tmem176b, Tmsb4x, Tnfaip8, Tnfsf12, Tnks2, Tpd52, Traf3, Trappc12,
Trim25, Trnt1, Tsc22d1, Tyrobp, Ube2e1, Ubp1, Ugcg, Ugdh, Usp1, Usp18, Vamp3, Vcam1, Vnn1, Vps4b, Wfdc2, Wipf1, Ythdc1, Ythdf2, Zc3h12c, Zfp125, Zfp207, Zfp36l1, Zfp53, Zfp62, Zfp68,
Zfp746, Zfp758, Zfp943, Zfp960

Down-regulated or lower (195):
A4galt, AA415014, Acads, Acot1, Acta1, Acta2, Adarb1, Adra2a, AI464131, Akap12, Alas1, Aldh1a2, Alpl, Ankrd1, Por, Atf3, Atf4, Atp1a2, Baiap2, Bckdha, Btg2, Ca1, Ca12, Ca14, Calb2,
Cavin2, Cbr1, Ccl21a, Ccl7, Ccn1, Ccn2, Cdip1, Cdk5, Chchd6, Cks2, Clip2, Ctrb1, Cxadr, Cxcl2, Cyp1a2, Cyp2b10, Cyp2c67, Cyp3a16, Cyp7a1, Cyp8b1, Dbp, Decr1, Defa-rs12, Defa-rs2, Cit,
Dmbt1, Dnajb13, DXErtd223e, Eci1, Eci2, Ecm1, Emp1, Epha2, Ephx2, Etfbkmt, F3, Fkbp11, Fkbp5, Fos, Fosb, Foxa1, Fut4, Fxr2, G0s2, G6pc1, Gdf15, Gja4, Gmnn, Gna12, Gne,
Gpat4, Gpr15lg, Grem2, Gsto1, H1f8, H2bc21, H3c2, Hadhb, Hagh, Hamp, Haus4, Hcn2, Hes6, Hhex, Higd1a, Hmga1, Hmgcs2, Hopx, Hpd, Hspa1a, Ifrd1, Igfals, Itga5, Jun, Kank3,
Kcnj9, Kcns1, Keg1, Kin, Kitl, Klf7, Krt19, Lamb2, Lamb3, Lmo4, Lpin1, Lyve1, Maf, Maff, Gck, Matk, Mcm10, Med1, Mettl17, Mkrn2, Mrpl34, Msrb1, Mucl1, Mug1, Myh11,
Nampt, Ncbp2as2, Ndufa13, Nectin2, Nefh, Nnt, Nr0b2, Nr4a1, Nr4a2, Ogg1, Onecut1, Pam16, Pde9a, Pex11a, Pex6, Pfkfb1, Pgs1, Phlda1, Pim3, Pitx3, Plk2, Polr2i, Pou3f3, Ppan, Pptc7,
Psmd9, Pvr, Rab4a, Rapgef4, Rarg, Reps1, Retsat, Rfx1, Cck, Rnaseh2c, Rps27l, Saa4, Sack1f, Sdc4, Selenbp1, Selenbp2, Sema6c, Serpine1, Sgca, Slc20a1, Slc25a25, Slc2a1, Slc35a4, Slc37a4, Slc39a4,
Slc7a2, Sod1, Spart, Ss18l2, St3gal5, Tango2, Tdo2, Thbs1, Thrsp, Tinagl1, Trp53inp2, Tsku, Tst, Ubc, Uck2, Upp2, Usp2, Uvrag, Wdtc1, Zan
